Gene set: Ouabain (Octahydrate)_NCI-H460
Species: Homo sapiens
Database: Harmonizome dataset Tahoe Therapeutics Tahoe 100M Perturbation Atlas
Description: Ouabain (Octahydrate) perturbation in NCI-H460 cell line (Tahoe Therapeutics)
Set type: drug perturbation
Association: gene-drug perturbation associations by differential expression of gene following drug perturbation
Measurement: gene expression by RNA-seq

Increased expression (100):
- NAMPT (nicotinamide phosphoribosyltransferase)
- HSPA5 (heat shock protein family A (Hsp70) member 5)
- CXCL8 (C-X-C motif chemokine ligand 8)
- SPAG9 (sperm associated antigen 9)
- MCTP1 (multiple C2 and transmembrane domain containing 1)
- HNRNPU (heterogeneous nuclear ribonucleoprotein U)
- CRY1 (cryptochrome circadian regulator 1)
- CCNL1 (cyclin L1)
- ABL2 (ABL proto-oncogene 2, non-receptor tyrosine kinase)
- RAB7A (RAB7A, member RAS oncogene family)
- CHD1 (chromodomain helicase DNA binding protein 1)
- TSC22D2 (TSC22 domain family member 2)
- EIF4A3 (eukaryotic translation initiation factor 4A3)
- UBAP2L (ubiquitin associated protein 2 like)
- USP9X (ubiquitin specific peptidase 9 X-linked)
- SLC20A1 (solute carrier family 20 member 1)
- KDM6A (lysine demethylase 6A)
- ARID4B (AT-rich interaction domain 4B)
- NR4A2 (nuclear receptor subfamily 4 group A member 2)
- BTAF1 (B-TFIID TATA-box binding protein associated factor 1)
- DDIT4 (DNA damage inducible transcript 4)
- PER1 (period circadian regulator 1)
- WAC (WW domain containing adaptor with coiled-coil)
- USP36 (ubiquitin specific peptidase 36)
- NR4A1 (nuclear receptor subfamily 4 group A member 1)
- DYRK1A (dual specificity tyrosine phosphorylation regulated kinase 1A)
- NFKB1 (nuclear factor kappa B subunit 1)
- NUP58 (nucleoporin 58)
- QKI (QKI, KH domain containing RNA binding)
- PNPLA8 (patatin like domain 8, phospholipase A2)
- ATP13A3 (ATPase 13A3)
- CAMTA1 (calmodulin binding transcription activator 1)
- KYNU (kynureninase)
- PSMD14 (proteasome 26S subunit, non-ATPase 14)
- SOD2 (superoxide dismutase 2)
- ERO1B (endoplasmic reticulum oxidoreductase 1 beta)
- ELL2 (elongation factor for RNA polymerase II 2)
- ARIH1 (ariadne RBR E3 ubiquitin protein ligase 1)
- NFKBIA (NFKB inhibitor alpha)
- PPP1R15A (protein phosphatase 1 regulatory subunit 15A)
- RLF (RLF zinc finger)
- TOP1 (DNA topoisomerase I)
- TFRC (transferrin receptor)
- DDX5 (DEAD-box helicase 5)
- KMT2E (lysine methyltransferase 2E (inactive))
- DDX3Y (DEAD-box helicase 3 Y-linked)
- DUSP5 (dual specificity phosphatase 5)
- AHR (aryl hydrocarbon receptor)
- HSPA8 (heat shock protein family A (Hsp70) member 8)
- LOC102724023 (glutamine amidotransferase class 1 domain containing 3B)
- USP3 (ubiquitin specific peptidase 3)
- HIF1A (hypoxia inducible factor 1 subunit alpha)
- KDM3A (lysine demethylase 3A)
- HSPH1 (heat shock protein family H (Hsp110) member 1)
- GARS1 (glycyl-tRNA synthetase 1)
- CUL3 (cullin 3)
- MCL1 (MCL1 apoptosis regulator, BCL2 family member)
- CNOT1 (CCR4-NOT transcription complex subunit 1)
- ARL5B (ARF like GTPase 5B)
- ZFP36 (ZFP36 zinc finger CCCH-type)
- PTK2 (protein tyrosine kinase 2)
- ECT2 (epithelial cell transforming 2)
- RTN4 (reticulon 4)
- HNRNPH3 (heterogeneous nuclear ribonucleoprotein H3)
- SNAP25 (synaptosome associated protein 25)
- DHX15 (DEAH-box helicase 15)
- TEX10 (testis expressed 10)
- RBM39 (RNA binding motif protein 39)
- IFRD1 (interferon related developmental regulator 1)
- EIF4A1 (eukaryotic translation initiation factor 4A1)
- RHEB (Ras homolog, mTORC1 binding)
- NCKAP1 (NCK associated protein 1)
- ITGB1 (integrin subunit beta 1)
- FOS (Fos proto-oncogene, AP-1 transcription factor subunit)
- GLS2 (glutaminase 2)
- RNF145 (ring finger protein 145)
- ANXA5 (annexin A5)
- GULP1 (GULP PTB domain containing engulfment adaptor 1)
- PPP2R2A (protein phosphatase 2 regulatory subunit Balpha)
- HNRNPA2B1 (heterogeneous nuclear ribonucleoprotein A2/B1)
- ETV3 (ETS variant transcription factor 3)
- ARRDC3 (arrestin domain containing 3)
- BCLAF1 (BCL2 associated transcription factor 1)
- LCORL (ligand dependent nuclear receptor corepressor like)
- CDC73 (cell division cycle 73)
- PUM2 (pumilio RNA binding family member 2)
- UBE2D3 (ubiquitin conjugating enzyme E2 D3)
- TAF1D (TATA-box binding protein associated factor, RNA polymerase I subunit D)
- INSIG1 (insulin induced gene 1)
- HNRNPH1 (heterogeneous nuclear ribonucleoprotein H1)
- WDR43 (WD repeat domain 43)
- TFPI2 (tissue factor pathway inhibitor 2)
- ADAM9 (ADAM metallopeptidase domain 9)
- SIRT1 (sirtuin 1)
- SLC38A1 (solute carrier family 38 member 1)
- DSCAM (DS cell adhesion molecule)
- CXCL5 (C-X-C motif chemokine ligand 5)
- TM4SF1 (transmembrane 4 L six family member 1)
- ERO1A (endoplasmic reticulum oxidoreductase 1 alpha)
- ADAM17 (ADAM metallopeptidase domain 17)

Decreased expression (100):
PDE4D, GAPDH, EFNA5, PSD3, VIM, CD55, TMSB10, PDE10A, COL5A2, HSP90B1, FN1, RPLP1, CDH11, PITPNC1, NALF1, RPS6, CDH13, PTMA, RPS8, LIMCH1, ADAMTS6, SMYD3, MAML3, ASPH, PLEKHA5,
RPS27A, P3H2, AGAP1, DST, RPL26, RPL12, TPT1, RPS24, RPS19, RPL23, RPS12, RPL37A, SH3KBP1, BASP1, PLCB1, RPL31, MYOF, ENO1, CYP1B1, RPL19, GDA, RPL35A, GRAMD1B, NRCAM, PRKN,
FTL, PCBP3, RPS23, DPP10, RASSF8, S100A6, RPL34, SEMA3A, IGFBP3, SLC39A8, RPS3, RPS14, IMMP2L, NPAS2, SPTBN1, DOCK5, INHBA, RPLP2, RPS27, PDE3A, RPL36A, RPS29, MDM2, COL8A1, RPLP0,
ISG15, LSAMP, PGK1, RPL9, SOX4, RPL7A, DYNC1H1, RPL37, S100A10, RBMS3, RPS25, RGS2, HLA-B, COL4A5, RPL36, PRELID2, PYGL, CANX, EXT1, RPS21, EPB41L3, NCOA7, SPOCK1, RPL38, PALLD
